ZNF574 (DataSet_04_043)
Homo sapiens, KnockTF

Method: differential expression after knockdown or knockout of a transcription factor or cofactor; direction is not given

Most changed genes, in the source's order (500):
SLCO1B1, ATP6V0D2, ENAM, LAMA2, FNTB, CFHR1, C11orf96, KLHDC7B, AMZ1, CSMD1, GPR20, CEACAM22P, FSTL5, RNF112, WDR49, ADH1A, GRHL3, CLCNKA, CC2D2B, IYD, PRKCG, NCF2, TUSC3, ADAMTSL3, PTGER4,
OSBPL5, FMOD, SLC34A1, ADAMTS17, PEDS1-UBE2V1, UGT1A3, HLA-DOA, KIF6, DNM3, ADH1C, LOC100289473, GFAP, CPNE5, PRKCQ, NPL, PARP8, MAF, TMEM212, ACOT6, CATSPERG, HDAC9, TNFRSF9, SFRP5, XG, F13B,
CYP7A1, NAT2, CSN2, SIPA1L2, PTGES, CIMIP6, KCNQ5, PLXNA4, TGFB2, LGALS14, FGFBP2, SAP25, GEM, F9, AKR1C4, COXFA4L3, CFAP100, GBA3, CFHR2, GAST, SLAMF9, GP6, DMC1, ZSCAN18, EDN2,
PTPRB, PDX1, VWA5B2, INA, FSIP1, ABI3BP, GARIN5B, PLD5, FAM162B, ITGBL1, LOC344967, MGC27382, CALML6, HPGD, S100A9, ROBO4, PCDH19, LY6G5C, ANGPTL3, RBP2, SLC22A25, SLC1A3, CYTH4, DNAI4, SNAI2,
PGLYRP2, NAV1, RANBP3L, NGB, KATNAL2, GRIK5, FAM186B, CD82, HTR1D, CTNNA2, GUCY2C, EID3, NRG1, ZNF496, ZNF619, PLCB4, RHOV, COL12A1, PHACTR1, COL9A1, CRYGN, CAPS2, CLCNKB, DISP3, CYP17A1,
HMGCS2, GUCA2A, ECM2, DOCK11, RMST, HRG, MAG, NR3C2, KCNA6, SEZ6, CPNE9, CCNB3, POU2AF2, ITGAM, C2CD4C, LCE1E, SKAP1, GC, SEMA5B, ME3, VCAM1, LDOC1, TNFRSF6B, GPD1, SPINK4,
WFDC2, CHRDL2, NTN1, ATP4A, TP53AIP1, SLC17A3, CXCL1, TDRD12, USH1G, RGS9BP, AMIGO3, IFIT2, SLC17A4, PDE6C, STRA8, OTC, MUC5B, DUSP12, PGBD1, DKK3, CCDC87, GLYATL1, PCNX2, BEST1, UCA1,
ALDOB, APBB1IP, CYP26A1, CPNE6, MCF2, CLEC4M, KRT37, RAB34, GLI1, NPR3, OTOF, BTN1A1, TRPM2, ADCY10, WNT9B, ACE, TMEM190, TTLL10, ALPP, MAP1A, ANKRD33, KRT13, C1QTNF4, ABCG4, C11orf86,
DSG4, HEPHL1, ELAVL3, ZNF785, HOXC6, LILRB3, LPAL2, FLJ16779, POPDC2, UPP2, UGT2B11, COL13A1, IFT46, VNN3P, RPL10, CTRB2, H4C8, MGAM, OASL, ADAMTS16, OBSCN, SOHLH1, AQP4, LTC4S, TEKT5,
TMEM71, MUC1, PTPRN, PLVAP, GALNT9, TWIST2, GSTA2, OVOL2, RAB3IL1, AQP10, UNC5B, ASB16, EIF5AL1, CYP3A7, MEP1A, CATSPER3, ELFN1, PAK6, SHBG, SLC4A8, GNAO1, ABCA9, CCDC62, AKR1B10, UGT2B4,
PRKCH, IGSF9B, TIMD4, PRDM8, DACT2, BMPER, SERPINA12, TBX1, C6orf141, LDLRAD1, DKK4, OR52N4, NME5, TSGA10IP, SAMD12, APOD, ROBO3, KLHDC1, ADAM2, SLC4A9, FBN2, TLCD3B, DENND2D, ACOT12, IRF7,
KRTAP5-2, MUC20, CSF3, MAP6D1, IGFBP5, N4BP3, SHOX2, WFIKKN2, MYO1G, BCS1L, CD52, ARHGAP8, PDE2A, OSBPL6, WNK3, ADH4, APOA4, CDC42EP5, EIF4EBP3, LOC100130950, BAAT, TSPOAP1, HRH3, AQP9, EPHB6,
TSHZ3, PI3, SPINK5, FGF2, TRIM55, SCHIP1, MAMDC2, PRKCB, NLRC3, CYP4F22, FADS6, HPSE, REP15, PNPLA1, MEIOC, AQP12B, LYPD6, FAM95B1, ADAM21P1, ZNF702P, TUBA4B, SLC25A47, CAPN3, CAPN8, TTTY10,
KPNA7, ALG1L2, SLC26A3, CYP8B1, RBM20, LOC613038, RASL10A, MEST, RSPH4A, TMSB4Y, EPHA10, TOMM20L, PODNL1, KNDC1, ANKRD20A1, GLRB, NR1I3, HSPB8, FBN3, CDO1, ODAD1, CTCFL, RSAD2, ARHGAP24, DPYS,
SLC5A11, ZNF890P, HDX, COL3A1, S1PR5, C5orf47, H1-6, HMX3, ARHGEF35, KLHDC7A, JSRP1, SSTR3, HERC5, AQP8, NEURL3, NOX4, MAP4K1, SLC5A2, VWF, SH3BGR, EFCAB10, SLC2A3, ETV7, KCNK6, SOD3,
CDH9, MLPH, FUT5, MAP7, MYO7B, CDK5R2, DMRT2, KEL, RPLP0P2, CES4A, MPPED1, ANGPT2, CPT1C, EREG, DSC3, SSRP1, DLX3, ZNF682, HOXD3, HTR3B, SYS1-DBNDD2, ALDH8A1, SERF1A, TBC1D30, DAO,
TNNT3, SPNS3, HSPB6, HLA-DPA1, PLGLA, UGT2B7, SIGLEC5, CUBN, WDR93, CYP4B1, CEP170P1, STOX2, LCN8, TSTD1, KIF18B, PDE6B, TSNAXIP1, PPIL6, CA9, RUMY4, CDH23, RLBP1, TEKTIP1, SLC7A7, FRS3,
CNDP1, PHKG1, CCT6B, RAB25, ITGAX, NR4A3, MMP7, ABCA12, ANKRD55, YIPF7, BHMT, GRIN1, ZNF695, SLCO1B3, TRIM54, PLG, HOXD1, KLK6, CYP39A1, SLC5A10, MEGF8, CD14, CYGB, ATP2A3, SEMA3C,
ACVR1C, FFAR2, SLC16A2, BANK1, RASSF6, CYP7B1, ECT2L, TBX15, KIF1A, NPW, DNAH3, PDCD1, ITGB1BP2, GNMT, IL40, CYB5R2, ZFP62, RPGRIP1, TPPP3, FAM170A, LAIR1, LINGO1, KRTAP1-1, LRRC66, ZNF229,
ZC3H12D, PPFIA4, ADAM32, SAMD13, SERPINB8, HS3ST5, KIFC1, RRAGD, ALOXE3, HAL, SLC6A13, H2AC17, ARHGEF1, SLC25A18, KRT15, UGT1A1, AKR1D1, FA2H, ZNF423, TTYH1, SLC6A14, MAGEA8, MZB1, ZNF829, FAM66C
